Set: Nateglinide-625 mg/kg in CMC-Rat-Kidney-3d
Species: Rattus norvegicus
Database: Enrichr library DrugMatrix
Set type: genes differentially expressed in rat or human cells and tissues after a compound
Resource: https://ntp.niehs.nih.gov/drugmatrix/

Up-regulated or higher (311):
Abca2, Abhd14b, Acaa2, Acly, Acsm2, Acss2, Acta2, Adamts1, Adipor2, Adora3, Agpat1, Agxt2, Aifm1, Akr1a1, Anpep, Apcs, Apeh, Apoe, Araf, Arid2, Arl8a, Atf3, Atp5mc2, Atp5mc3, Atp6v0e2,
Atp6v1a, Atp6v1c1, Baat, Bach1, Banf1, Bckdhb, Bhlhe40, Brd2, Btg2, C18h18orf32, C1qbp, Capn15, Ccnl1, Cd74, Cdc42, Cdo1, Cebpd, Cfl1, Chd1l, Chd4, Chst10, Churc1, Ciapin1, Cideb, Clcn1,
Clpx, Cmbl, Cnpy3, Coa5, Col4a5, Cops9, Cpeb4, Cpne3, Cpped1, Crb3, Creg1, Crem, Crym, Cryz, Csde1, Ctdsp1, Ctsd, Ctsh, Ctsl, Cxcl10, Cxcl12, Cxcl16, Cyp4a8, Dao, Ddc,
Ddx6, Depp1, Dlc1, Dmgdh, Dock8, Dram2, Dus1l, Dusp3, Dusp5, Dusp7, Eci3, Egr1, Egr2, Emc3, Erp29, Espn, Ethe1, Etnk1, F3, Fbxo9, Fbxw5, Fcgrt, Fh, Fhl2, Fmo1,
Folr1, Fos, Foxa3, Furin, G0s2, Gadd45a, Galnt2, Gatm, Gchfr, Gclc, Gdf15, Gem, Ghdc, Gipc2, Glb1, Gldc, Glod5, Glul, Glyatl2, Gnb1, Grhpr, Gsta2, Gstm1, Gsta3, Gtf2h5, Guk1,
Haao, Hadh, Hand1, Hcfc1r1, Herpud1, HIST1H4B, Hk1, Hmga2, Hpn, Hrg, Hspa8, Id2, Id3, Ier2, Ifrd1, Igfbp3, Igsf11, Inhbe, Ipmk, Isg20l1, Jun, Junb, Kcnt1, Kgd4, Khk,
Kiaa1191, Klf4, Klf6, Klf9, Kti12, Lamp1, Lamtor1, Ldhb, LOC682217, Lrpap1, Lrpprc, Lyplal1, Maf, Maf1, Mag, Map2k5, Med1, Med25, Mgll, Mif, Mmp2, Mpp1, Mpst, Mrpl15, Mrpl52,
Mrps25, Mrps5, Mtarc2, Ncbp1, Ndel1, Ndrg1, Ndufa3, Ndufb11, Ndufs7, Net1, Nfe2l2, Nherf1, Nlgn2, Nme3, Nptxr, Nr1h4, Nr2f6, Ntmt1, Nudt18, Orm1, P4hb, Pabir1, Pah, Palm2akap2, Pbld1,
Pcbp4, Pck1, Pcsk1n, Pcsk7, Pdk2, Pecr, Per1, Pfdn1, Pgam1, Pgap6, Pkd2, Plac8, Plagl1, Plpp3, Pnrc1, Popdc2, Ppp4r3a, Prph, Prss8, Psmb7, Psmd11, Psmd3, PTHR1, Ptpa, Pts,
Puf60, Rab11fip5, Rai14, Rarres2, Rassf1, Rbbp7, Rbpms2, Rhoc, Rin2, Ripk4, Rnpep, Rps10, Rps17, Rps3a, RT1-Da, RT1-DMb, Sars1, Sat2, Sc5d, Scn4a, Sdhb, Sdhd, Sert1, Sfrp2, Sgta,
Sik1, Slc16a1, Slc17a5, Slc22a18, Slc25a25, Slc25a3, Slc25a30, Slc25a45, Slc2a5, Slc35b4, Slc37a4, Slc4a4, Slc6a18, Slc6a8, Slc7a7, Smad5, Snx3, Sod1, Src, Srrm1, Srsf5, Stmp1, Stradb, Tacr1, Tcea3,
Tgif1, Thada, Thnsl2, Tmem205, Tmem252, Tmem256, Tmem51, Tmlhe, Tnfrsf12a, Tob2, Tpt1, Trappc1, Trib1, Tsc22d1, Tsc22d4, Tst, Ttl, Txnip, Uap1l1, Ube2f, UGT1A6, Uso1, Usp2, Usp5, Vamp2,
Vmp1, Vps51, Wbp2, Wdr83os, Xylb, Ypel3, Zfp354a, Zfp36, Zfp36l1, Zfp36l2

Down-regulated or lower (289):
Cand1, Cstb, Nr0b2, Ldha, Osgin1, Dhrs1, Nudt7, Mrfap1, Cib1, Dnaja2, Mgat3, Pdia3, Dstn, Ppp2cb, Plbd2, Sypl1, Pccb, Tmed7, Sec31a, Tgoln2, Nek9, Gstp1, Tmem14c, Psmb3, Stt3b,
Enpep, Pfdn5, Rsl1d1, Msrb1, Cycs, Timm10, Pdpk1, Tff3, Rnasek, Cyp2e1, Isoc2b, Egf, Ankrd10, Septin4, Ndufv2, Plau, Ivns1abp, Memo1, Rpl10a, Hmgn3, Cdhr5, Tagln2, Acadm, Stx7, Tubb4b,
Ifngr1, Gc, Arl8b, Gpm6a, Rps15, Arl6ip5, Rbm39, Nat8f3, Ran, Cx3cl1, Ppp1r1b, Gbe1, Nedd4l, Csrp1, Cept1, Tmem183a, Klk1b3, S100a4, Acads, Ldhal1, Clns1a, Tagln, Mrpl16, Apoo, Upb1,
Zeb1, Mtmr6, Tgm2, Pcolce, Ctla2a, Lactb2, Rab29, Cdc50a, Ndufa5, Zc3h15-ps3, Bend5, Gstt3, Ankrd13c, Ltn1, Cd48, Ezr, Ostf1, Cops2, Rps11, Arf4, Sdcbp, Rpsa, Spop, Ppp1cb, Tcp1,
Bri3, Akr7a3, Cs, Fth1, Igfbp5, Kdelr1, Use1, Calm2, Dnpep, Akr1b1, Tmed2, Vdac3, Tmed9, Ugp2, Rhcg, Uck1, Cela1, Ubl3, Tceal8, Rpl39, Lamp2, Cacybp, Clcnka, Plekhb2, Phb2,
Nsa2, Arl2bp, Ca2, Pklr, Hao2, Dohh, Cert1, Pnp, Klc1, Rhoa, Polr2f, Slc19a1, Gpr21, Ndufb5, Btbd1, Actl6a, Lad1, C13h1orf116, Cxxc5, Pitpnb, Lrp2, Rpl29, Ranbp1, Itgb1, Ccdc47,
Uqcrh, Fxyd2, Ces1c, Grn, Ccng1, Krcc1, Slc38a2, Micos10, Fkbp5, Fhl1, Echdc1, Mfn2, Swi5, Kifap3, Canx, Cndp1, Slc44a4, Tmem167b, Cox18, Hnmt, Rps20, Son, Mpnd, Atp1b1, Fahd2a,
Gclm, Dio1, LOC690109, Ybx3, Itm2c, Map4k3, Sostdc1, Prdx1, Slco1a1, Stard10, Stmn1, Rida, Comt, Tardbp, Chchd3, Adi1, Trappc2, Rpl6, Ephx2, Sesn1, Rpl12, Ak3, Cp, Wsb2, Mgp,
Acsl3, Rpl10, Rbis, Tsen34, Abhd17c, Ppp1r1a, Pdrg1, Ndufb10, Hmgn1, Btf3, Sparc, Mrpl28, Commd8, Nudt4, Hprt1, Txn1, Tmed10, Tram1, Clta, Tubb5, Tspan3, Degs1, Chordc1, Fmo3, Tceal9,
Uqcrc2, Vdac2, Msh2, Ndufb8, Acy1, Slc22a12, Selenof, Mxd4, Atp5mc1, Mme, Rps6, Pgk1, Anxa1, Psma5, Ints14, Slc7a12, Rab11a, Slc3a1, Ptpn11, Cox7b, Kmt5a, Sorbs1, Rab17, Rapgef5, Lhpp,
Rpl23, Chmp5, Rack1, Uba2, Atp5po, Spp1, Psma1, Timm13, Inmt, Sod2, Tbc1d14, Nnt, Pnpla2, Mpc1, Npm1, Cggbp1, Atp6ap2, Samm50, Atp6v1f, Wls, Col6a3, Acadl, Hspe1, Dpp4, Emc10,
Mesd, Cops4, Psmd6, Adss2, Snw1, Sub1, Cltrn, Anxa5, Gal, Ptger3, Ibsp, Plpbp, Cotl1, RGD1561181
